Artemether_A-172
Homo sapiens, Harmonizome dataset Tahoe Therapeutics Tahoe 100M Perturbation Atlas

Artemether perturbation in A-172 cell line (Tahoe Therapeutics)

Set type: drug perturbation
Association: gene-drug perturbation associations by differential expression of gene following drug perturbation
Measurement: gene expression by RNA-seq

Increased expression (100):
- TRIO (trio Rho guanine nucleotide exchange factor)
- ABCA1 (ATP binding cassette subfamily A member 1)
- KCNMA1 (potassium calcium-activated channel subfamily M alpha 1)
- SOD2 (superoxide dismutase 2)
- FBN1 (fibrillin 1)
- AKT3 (AKT serine/threonine kinase 3)
- SPTBN1 (spectrin beta, non-erythrocytic 1)
- FNDC3B (fibronectin type III domain containing 3B)
- PALM2AKAP2 (PALM2 and AKAP2 fusion)
- AKAP12 (A-kinase anchoring protein 12)
- HSP90AB1 (heat shock protein 90 alpha family class B member 1)
- LOX (lysyl oxidase)
- MYH9 (myosin heavy chain 9)
- DST (dystonin)
- TNIP1 (TNFAIP3 interacting protein 1)
- ATP13A3 (ATPase 13A3)
- APP (amyloid beta precursor protein)
- CYLD (CYLD lysine 63 deubiquitinase)
- DLG1 (discs large MAGUK scaffold protein 1)
- UBC (ubiquitin C)
- MSN (moesin)
- SQSTM1 (sequestosome 1)
- ZEB1 (zinc finger E-box binding homeobox 1)
- MBNL2 (muscleblind like splicing regulator 2)
- CANX (calnexin)
- HIVEP2 (HIVEP zinc finger 2)
- CD109 (CD109 molecule)
- RUNX1 (RUNX family transcription factor 1)
- SERPINE1 (serpin family E member 1)
- IQGAP1 (IQ motif containing GTPase activating protein 1)
- FNIP1 (folliculin interacting protein 1)
- SMG1 (SMG1 nonsense mediated mRNA decay associated PI3K related kinase)
- GOLGA4 (golgin A4)
- COPA (coat protein complex I subunit alpha)
- AUTS2 (activator of transcription and developmental regulator AUTS2)
- C1D (C1D nuclear receptor corepressor)
- ADAM17 (ADAM metallopeptidase domain 17)
- INSIG2 (insulin induced gene 2)
- P4HA1 (prolyl 4-hydroxylase subunit alpha 1)
- HELZ (helicase with zinc finger)
- SUCO (SUN domain containing ossification factor)
- COL5A2 (collagen type V alpha 2 chain)
- OGA (O-GlcNAcase)
- FXR1 (FMR1 autosomal homolog 1)
- OPTN (optineurin)
- AFF4 (ALF transcription elongation factor 4)
- PICALM (phosphatidylinositol binding clathrin assembly protein)
- LAMC1 (laminin subunit gamma 1)
- BNIP3L (BCL2 interacting protein 3 like)
- NT5C2 (5'-nucleotidase, cytosolic II)
- ETS1 (ETS proto-oncogene 1, transcription factor)
- SBF2 (SET binding factor 2)
- MXI1 (MAX interactor 1, dimerization protein)
- KLF7 (KLF transcription factor 7)
- ANO6 (anoctamin 6)
- SOX9 (SRY-box transcription factor 9)
- ELL2 (elongation factor for RNA polymerase II 2)
- MMP12 (matrix metallopeptidase 12)
- GBE1 (1,4-alpha-glucan branching enzyme 1)
- DDIT4 (DNA damage inducible transcript 4)
- EEF1A1 (eukaryotic translation elongation factor 1 alpha 1)
- HUWE1 (HECT, UBA and WWE domain containing E3 ubiquitin protein ligase 1)
- NAV2 (neuron navigator 2)
- GPC6 (glypican 6)
- NGLY1 (N-glycanase 1)
- SSBP2 (single stranded DNA binding protein 2)
- TTC3 (tetratricopeptide repeat domain 3)
- UAP1 (UDP-N-acetylglucosamine pyrophosphorylase 1)
- MYOF (myoferlin)
- PHC3 (polyhomeotic homolog 3)
- ZEB2 (zinc finger E-box binding homeobox 2)
- RNF145 (ring finger protein 145)
- ARRDC3 (arrestin domain containing 3)
- WDFY1 (WD repeat and FYVE domain containing 1)
- EGLN1 (egl-9 family hypoxia inducible factor 1)
- KMT2E (lysine methyltransferase 2E (inactive))
- FLNB (filamin B)
- THBS2 (thrombospondin 2)
- NOTCH2 (notch receptor 2)
- RNMT (RNA guanine-7 methyltransferase)
- BHLHE40 (basic helix-loop-helix family member e40)
- TNFRSF10B (TNF receptor superfamily member 10b)
- EIF2AK3 (eukaryotic translation initiation factor 2 alpha kinase 3)
- KDM3A (lysine demethylase 3A)
- MDM2 (MDM2 proto-oncogene)
- ATP2C1 (ATPase secretory pathway Ca2+ transporting 1)
- VPS13C (vacuolar protein sorting 13 homolog C)
- YWHAG (tyrosine 3-monooxygenase/tryptophan 5-monooxygenase activation protein gamma)
- COG5 (component of oligomeric golgi complex 5)
- AFDN (afadin, adherens junction formation factor)
- LDHA (lactate dehydrogenase A)
- RAB18 (RAB18, member RAS oncogene family)
- PJA2 (praja ring finger ubiquitin ligase 2)
- MIMS1 (mitochondrial inner membrane structural 1)
- LPCAT2 (lysophosphatidylcholine acyltransferase 2)
- FAM107B (family with sequence similarity 107 member B)
- XPO1 (exportin 1)
- NCKAP1 (NCK associated protein 1)
- GLS2 (glutaminase 2)
- ESYT2 (extended synaptotagmin 2)

Decreased expression (100):
TMSB10, MT2A, VIM, GAPDH, SPARC, S100A10, HLA-B, PLAT, LMNA, S100A6, CSTB, IFITM3, MARCKS, MT1X, TPT1, FN1, IFI6, RSAD2, HLA-C, KCNQ5, B2M, IFITM1, RPL35A, NAV1, DIRAS3,
ISG15, MAP1B, FTL, RPS19, RPL23, RPLP2, SUCNR1, RPLP1, LGALS1, HSP90AA1, IFIT3, RPL28, PRSS23, TAGLN2, MX2, PKM, SEC61G, S100A4, RPS8, ZC3HAV1, SLC38A1, CALM1, S100A11, CD99, ADAMTS6,
RPL36, CACNA2D3, RPL37A, RRBP1, HSPB1, RPS6, CAVIN1, ABI3BP, TUBB4B, CDH13, SAMD9, PFN1, RPS15, IFIT2, RPL34, DKK1, CKAP4, PTMA, SEPTIN7, TPM4, RPS24, RPL12, ID1, IFIH1, NUCKS1,
S100A9, RPL35, RPL26, RPL32, RPS21, LY6E, IFI16, COX4I1, PSMA7, RPL31, RPS11, RNF213, MYL12B, H3-3B, RPL19, PPIB, TIMP2, GNB4, ACTG1, ARPC2, HS3ST3A1, LRRC17, RPS14, NDRG1, RPS13
